# GLIS2

Organism: Homo sapiens
Source: Harmonizome dataset CM4AI KOLF21J CRISPRi Gene Perturbation Atlas
Set type: gene perturbation
Association: gene-gene perturbation associations by differential expression of gene A following perturbation of gene B
Measurement: gene expression by RNA-seq

GLIS family zinc finger 2. This gene is a member of the GLI-similar zinc finger protein family and encodes a nuclear transcription factor with five C2H2-type zinc finger domains. The protein encoded by this gene is widely expressed at low levels in the neural tube and peripheral nervous system and likely promotes neuronal differentiation. It is abundantly expressed in the kidney and may have a role in the regulation of kidney morphogenesis. p120 regulates the expression level of this protein and induces the cleavage of this protein's C-terminal zinc finger domain. This protein also promotes the nuclear translocation of p120. Mutations in this gene cause nephronophthisis (NPHP), an autosomal recessive kidney disease characterized by tubular basement membrane disruption, interstitial lymphohistiocytic cell infiltration, and development of cysts at the corticomedullary border of the kidneys.[provided by RefSeq, Jan 2010] (NCBI Entrez Gene Database, 84662)

Increased expression (237):
NPIPB8, LGALS14, UNC13C, ALX3, SIGLEC15, IQCF1, KCNJ9, LCN12, SLC22A6, HTR4, C9orf57, PDCD1LG2, CTXN2, LYL1, CD86, GNAT2, TMEM176A, CAPSL, ITIH2, PRICKLE4, ARHGAP40, EBLN1, THSD8, GSTT2B, LOC107986837,
GOLGA6B, GGTA1, ROBO4, GPR55, RPE65, BLK, CD209, RRAD, ZNF808, AADACL4, HYAL3, KATNAL2, CSTL1, GLYAT, GSC, PLXNB3, LYNX1, SFTPD, MRC1, GALR3, GRP, KLLN, CHRNB3, SLC22A9, DLX5,
DEFB105A, CYP4A22, CAPS, TMCO5A, NAA11, B3GALT2, TDRD9, F2, EDDM3B, LCN15, DLX4, TRIM42, RIMBP3C, TMEM121, SLC10A6, OR9H1, YPEL4, CCER2, GPR35, SPATA31C1, TAF9B, SMLR1, BDKRB1, XKRX, MYL10,
CMKLR1, H1-6, ALPG, RMP24, TBC1D3I, ANKRD42-DT, KIF1C-AS1, TMA7B, H3-7, SMIM31, MATCAP2, LORICRIN, PRXL2C, IMPG2, UGT2B4, WDR93, IFIT2, PTPRH, CPNE6, COXFA4L3, SMPDL3A, FPR1, CFHR5, ZACN, NKAPL,
PARP3, TRIM67, CHRD, OR13H1, FGFBP2, FAM217B, ATP2B3, LSP1, OR2L2, LEF1, TLR5, NIPA2, CLEC3A, GLS2, ARSH, IGFBP1, GOLGA6A, CD53, CAGE1, EVPLL, COL17A1, SLC22A24, TTC16, KLK5, LRRC15,
MAB21L2, TIGD3, NOG, OXGR1, CSTA, HSD17B13, ZDHHC11B, S100A14, ADORA3, CXCR2, SCML4, SAMD7, C8G, PLA2G2F, KCNA7, GJB6, CNR2, TTC22, SMPD1, DRC7, ZNF831, BTG4, BCL2A1, KCNA1, SPATA19,
DLX3, IP6K3, CTSL, SLC38A3, RGS8, MYLK2, ORM2, NOTCH4, GPR146, ITGA8, TEX36, NR2F2, FXYD3, GH2, TMEM52B, DBH, MAGEC3, SLC38A11, NLRP9, CHRM1, CYP2C19, CLCA2, OR51I2, MMEL1, VTCN1,
PODN, GPR50, PLA2G4E, TBPL2, SGCA, PRF1, KCNK3, RAB30, OTX1, PLPP2, UAP1, PCDHGA12, ZNF430, HPD, ZBTB4, BAG3, CAMK2B, NLRP12, LRRC28, APLN, GRM4, DHRS7B, NAP1L5, SUCLA2, OSTC,
DMXL1, KLC4, PTPRR, EXOSC4, IRF9, PTCRA, DAW1, TRAF7, P2RY1, SLCO6A1, IFT122, NCEH1, PHKA1, PSMB8, NDUFAF6, LRP5, BEGAIN, ANAPC7, TMEM60, SFRP2, AFF2, F12, SMIM10L2A, LEMD3, DENND4A,
NDUFA6, GTF3C5, TADA3, TNPO1, DNAJC10, NDUFS3, FARSB, NDUFA5, PIBF1, B9D1, DVL2, EIF3I

Decreased expression (107):
CDC6, KCNG2, PKD1L2, UGGT2, MEOX2, APPBP2, NPY, ACRBP, XPO5, GPR179, CATSPERD, DOLK, MIA, AQP1, SMIM47, RASL10A, CARD14, SPAM1, ZNF285, CLEC19A, TMEM191C, UCP3, ESRRB, MYT1L, TBX22,
CD5, PCDHA3, DRP2, PAG1, CALHM2, GREP1, CD248, C11orf86, ZNF723, GOLGA6L7, BRAT1, FBXO43, FGR, TEAD1, KLK6, ABTB1, CIPC, PIWIL1, INSC, CCR9, TEX15, LYG2, COX6A1, PRRT1B, VPS51,
PRRT4, SSC4D, ADAM17, FBXL5, ARHGEF5, LUC7L, ARSG, FEZ1, CELF4, CD63, RBM15B, TRIM47, ARHGEF17, ELP2, MGAT4C, GON4L, RSPH9, PDE11A, WEE1, GSG1L, ZNF280B, TTC29, SERTAD4, BBX, DNAH14,
ICA1, RIOK1, PKD2, NSMCE2, ZNF426, FAT1, DENND11, BLTP3B, ERCC6L2, LYST, KATNA1, GLIS2, CNTN4, SAMD4A, ZFP1, KANSL3, TOB1, MYEF2, G6PD, SSUH2, HSH2D, TNS2, OTOGL, ANO2, FSD1,
PRDM5, USP54, MPZL1, TTC19, ASTN2, OXR1, ALYREF
